Organism: Homo sapiens
Source: Harmonizome dataset GEO Signatures of Differentially Expressed Genes for Gene Perturbations
Set type: gene perturbation
Association: gene-gene associations by differential expression of gene A following perturbation of gene B
Measurement: gene expression by microarray

Increased expression (219):
ABCA6, ABCB5, ACAA1, ACSL6, ADAM12, ADGRL3, ADIPOQ, AGTR2, AIMP1, AKR1C2, AKR1C8, ALOX5AP, ANKS1B, APLP2, BICC1, BMP4, BNIP3L, BTF3, C3AR1, C9, CACNA1C, CCDC102B, CCNA2, CD180, CD46,
CDH11, CDH2, CDK2AP1, CFH, CHGB, CLMP, CPVL, CRCT1, CTIF, DCLK1, DCN, DDX18, DDX27, DDX46, DESI1, DHX9, DIAPH3, DNAJC18, DOCK10, DPYD, DSEL, DYNLT2B, EBF1, EGFL6, EIF4A1,
ENPP2, EPCIP-AS1, ERBB2, ETV1, EVI2A, EYA1, FAM117A, FAM186B, FFAR4, FGB, FLI1, FMOD, FOXA1, FOXE1, FPR1, FRMD3, FUT4, GEMIN5, GFPT2, GIMAP5, GNG11, GPR20, GRAMD1B, GSDMC, GUCA1A,
HOXD12, IFI44L, IGFN1, IGHMBP2, IL1R1, IL33R, IL6, KCNG4, KCNJ16, KCNK2, KIF9, KLRC4-KLRK1, KRTAP19-8, KRTAP5-5, LAMP3, LAPTM5, LIFR, LINC01446, LINGO2, LRRTM1, MGAT1, MICU3, MMP16, MNT, MRS2,
NDUFB11, NEBL, NEK8, NEMP1, NFE2L2, NHERF1, NR1H4, NR2F1, NRP1, OR2B2, PABPC5, PAK3, PCDHB11, PDE6B, PDK4, PGLYRP4, PHF23, PIP, PLA2R1, PLAAT3, PLAC8, PLEK, PLXDC1, PLXND1, PNKP,
POC1A, POMT1, PPARG, PRLR, PROS1, PRR16, PRSS23, PRSS33, PRSS57, PSMD10, PTGFR, PTPRJ, PTPRN2, PXMP4, RABEP2, RALBP1, RBM33, RBP4, RELA, REPS2, RERG, RGL1, RIF1, RNF151, RO60,
RPL17, RPL36AP40, RPS20P27, RPS3A, RTL3, RTN1, SASH3, SCN9A, SCRN3, SELENOP, SEPTIN7, SEPTIN9, SERPINA1, SERPINB6, SERPINE2, SERTAD4BP, SIGLECL1, SIPA1L2, SIRT3, SLC13A5, SLC16A6, SLC25A15, SLC41A1, SLC4A1, SLCO2A1,
SLIT2, SMOX, SNAP25, SNORA6, SNORA62, SNORD1C, SNORD42B, SNORD8, SP5, SPARC, SPO11, SRD5A1, SRGN, ST3GAL5, STC1, STRN3, SULF1, SULT1B1, SUMO2, SUN5, SUPT5H, TBL1X, TEDDM1, TFAP2C, TFPI,
TGFB2, TGM2, TLR4, TM2D2, TMEM156, TMPRSS7, TNFRSF11A, TPGS2, TWF1, UBALD1, UBE2Q1, USF3, VPS33A, WIPF1, WNT5A, XPR1, ZBBX, ZEB1, ZNF541

Decreased expression (247):
A2ML1, ABCA12, ANK3, ANKDD1A, AP1M2, ARID4B, ATP6V1E1, AZGP1, BAMBI, BDKRB1, BRD7P3, C1RL, CA12, CA2, CALB1, CCDC54, CCDC80, CCL28, CCND2, CD24, CD8B, CDH1, CDH3, CDK1, CELF6,
CHD1, CIBAR1P2, CLCA2, CLDN1, CLDN7, CLEC12B, CLHC1, CMKLR2, CNOT1, CNOT7, COBL, COBLL1, COL17A1, COL4A3, COPS9, COX6B1, CPO, CST5, CSTA, CTSV, CWC22, CYB561A3, CYP46A1, CYP4F11, DAB1,
DAPP1, DDX31, DENND2C, DHRS1, DHX16, DLGAP1, DOCK8, DSC2, DSC3, DSG1, DSG3, DUOX2, EDN1, ELOVL7, ENDOU, ENTREP2, EPB41L4A, ERVW-1, ESRP1, EXPH5, FAM180A, FAP, FAT2, FGFR2, FLRT2,
FLRT3, FOLH1, FRMD4B, FRMD6, FXYD3, GAPT, GBP4, GCNT3, GJB5, GPAA1, GPR87, GRAMD2B, GRB14, GRHL3, GRK3, GSDME, H3C11, HBEGF, HIVEP2, HOMER2, HOOK1, HSP90AA4P, IFIH1, IFNL1, IGF2BP1,
IGFBP7, IL1RN, IL20RB, INPP5D, IRF6, ITGB6, JUP, KCNJ13, KCNJ15, KLF7, KLK10, KLK15, KLK7, KRT10, KRT14, KRT17, KRT6B, KRTAP10-3, LAD1, LAMB3, LAMC2, LIMA1, LIPG, LMAN1L, LOC100130876,
LOC100131581, LOC100132005, MAP7, MFAP5, MIR193A, MLLT10, MLYCD, MOB3B, MPZL2, MTSS1, MTTP, MYO1D, MYO5B, NECAB2, NECTIN1, NFIC, NIPAL1, NMT1, NRG1, NUDT22, OCR1, OR10T2, OR4C13, PADI3, PATJ,
PCTP, PDGFD, PGAM5, PHF7, PI3, PLD5, PLEKHB2, PLTP, PODXL2, POF1B, POLR2B, PRKCH, PRKCZ, PRORSD1P, PRSS12, PSTPIP2, PTF1A, PTPN13, PTPRZ1, RAD52, RAET1E, RAG2, RAPGEF5, RASEF, RASSF9,
RGS2, RHOBTB2, RND1, RNF125, RNF144B, RNF152, RNF32, RNF39, RPS19BP1, RPS20, RSAD1, RTP2, S100A14, SACK1B, SACK1D, SAT1, SCD5, SCEL, SERINC2, SERPINB13, SERPINB2, SERPINB3, SFN, SHANK3, SLC16A2,
SLC16A9, SLC17A2, SLC1A2, SLC35F1, SLC7A11, SLPI, SMARCAL1, SPAG4, SPANXD, SPRR1A, SPRR1B, SPRR2A, SPRR3, SRF, SRGAP3, ST14, STAB2, STXBP2, SVEP1, SYTL3, TACSTD2, TANC2, TAPT1-AS1, TC2N, TEKT2,
TGM1, TIMP3, TLL1, TMEM14EP, TMEM223, TNFAIP3, TNFRSF11B, TP63, TRAF3IP3, TRIM29, TRIML2, TTLL9, USP34, VGLL3, XDH, YJEFN3, ZBED2, ZNF165, ZNF204P, ZNF260, ZNF750, ZRSR2P1

Set: Her2_OE_GSE43730_683_human_MCF10A cells
Study: GSE43730
Link: http://www.ncbi.nlm.nih.gov/geo/query/acc.cgi?acc=GSE43730
